TM9SF4
Homo sapiens, Harmonizome dataset CM4AI KOLF21J CRISPRi Gene Perturbation Atlas

transmembrane 9 superfamily protein member 4.  (NCBI Entrez Gene Database, 9777)

Set type: gene perturbation
Association: gene-gene perturbation associations by differential expression of gene A following perturbation of gene B
Measurement: gene expression by RNA-seq

Increased expression (261):
GJA5, ADAMTS15, HES3, NCF1, TOMM20L, PCDHGB3, PDZD9, VSTM2B, TMEM100, PAX8, TYRP1, CEP295NL, PRICKLE4, SERPINA11, TMEM212, PLEKHG7, ENPP6, KLRC2, EGFLAM, MYO7A, LRRD1, FMNL3, WDR87, SLC26A4, NPPB,
GPR22, FLI1, CA4, MYO1A, MRC1, TMC3, SPX, THEMIS, RNASE6, SCIN, HRG, NRSN1, TMEM184A, RBP4, JCHAIN, BMP3, HERPUD2, BSX, F7, TDRD9, CX3CR1, SHE, RIMBP3C, S100A1, NAA11,
BHMT2, RASSF6, MAFG, LOX, CIMIP4, PTH1R, USP4, KY, ST6GALNAC1, FKBP2, CLDN14, ADGRG3, TMPRSS3, DOK7, ARMCX5-GPRASP2, SMTNL1, DEFB108B, H1-6, EPCIP, TEX53, SPEGNB, SMIM45, LY6L, PEAK3, IHO1,
INKA2, RTL9, DNAI7, NSG2, UGT2B4, DYNLRB2, ABCA8, DMBX1, AXDND1, CLIP4, FAM43B, CLDN9, TMIE, MAP1LC3C, SLC35D2, OR2A1, RGS9BP, ATP6V1B1, BHLHA9, TPTE, CSAG1, FAM131C, STARD6, BLNK, C9,
CNTFR, GSC, PRR4, NPFF, TBX3, MIP, WEE2, FNDC1, SULT2B1, HKDC1, SLC6A12, TRIM29, BCL2L1, TECRL, EPO, ATP6V1E1, IRGM, COX6A2, ACTR3C, CAGE1, KCNJ11, MLC1, TMEM139, WFDC10A, TMEM86B,
C11orf16, EDN3, EXTL1, GAL3ST2, EBF2, GSTT2B, ZNF366, CPSF4L, PTGIR, MBOAT4, DCAF12L2, SMIM22, CYP1A1, SCML4, GABRD, GOLGA6B, KCNC2, ADAM2, COL11A2, P2RY13, R3HDML, NTN3, NAT16, PPP1R3G, MSANTD1,
POU5F2, CTSO, KCNK15, RGS8, RGS4, MOBP, SHISA3, FAM151A, TTC22, OR14A2, STRC, CD101, CLEC2A, B4GALNT1, AGAP2, ALOXE3, ITGAM, PDZRN4, PARP15, LRRC38, IL9R, PTCRA, A1CF, OCM, KCNH3,
CFAP61, FRMPD1, TGM4, AMN, EXOC3L2, PRPF4, B2M, GUCY1B1, XPA, MYLK4, ITGB3BP, LMBR1, TMEM203, ATP12A, MEIS1, HLA-C, COL6A1, SPINK2, CDC6, MPZL1, GLRB, VXN, ADH6, CDC20, ZNF20,
NID2, BAHD1, FRRS1, TDRD1, NBPF8, WWC2, BPTF, UBE2B, PRR5L, GRHPR, YJEFN3, ZNF84, CHODL, NAPG, CUL5, SLC24A2, DMWD, ZNF202, PWWP2A, VPS39, WNK3, TAGLN, ABCC6, TNFRSF12A, CCN2,
PCDHB2, ANKRD42, ATP9A, SFI1, WDR45B, CHD2, SETX, AGPAT4, FN3KRP, CCN1, NOSTRIN, GNPTAB, SUMF2, ELAPOR1, CSE1L, EPHB6, RIOK1, ENPP2, IQGAP3, DIO2, STX19, RRM2B, ZNF490, DTNA, ZNF721,
CLYBL, RALGDS, LRFN3, LSM11, CHCHD2, FTL, METTL9, MBOAT1, FAM131B, TRAPPC1, DIDO1

Decreased expression (119):
- EPB41L4A (erythrocyte membrane protein band 4.1 like 4A)
- ZNF276 (zinc finger protein 276)
- CHCHD10 (coiled-coil-helix-coiled-coil-helix domain containing 10)
- ADGRF3 (adhesion G protein-coupled receptor F3)
- NINJ2 (ninjurin 2)
- MASP2 (MBL associated serine protease 2)
- DAZAP1 (DAZ associated protein 1)
- FAM124B (family with sequence similarity 124 member B)
- BCL6B (BCL6B transcription repressor)
- FER1L6 (fer-1 like family member 6)
- BAALC (BAALC binder of MAP3K1 and KLF4)
- ARRDC2 (arrestin domain containing 2)
- SPTAN1 (spectrin alpha, non-erythrocytic 1)
- MOB3C (MOB kinase activator 3C)
- RPUSD4 (RNA pseudouridine synthase D4)
- LIN54 (lin-54 DREAM MuvB core complex component)
- CFAP53 (cilia and flagella associated protein 53)
- SLC10A4 (solute carrier family 10 member 4)
- OLFML1 (olfactomedin like 1)
- SLC10A6 (solute carrier family 10 member 6)
- TXLNB (taxilin beta)
- OR52A1 (olfactory receptor family 52 subfamily A member 1)
- CYP26A1 (cytochrome P450 family 26 subfamily A member 1)
- OR2A42 (olfactory receptor family 2 subfamily A member 42)
- SPHK1 (sphingosine kinase 1)
- DKK2 (dickkopf Wnt signaling pathway inhibitor 2)
- PTPN7 (protein tyrosine phosphatase non-receptor type 7)
- ASB16 (ankyrin repeat and SOCS box containing 16)
- OLFM3 (olfactomedin 3)
- TGM2 (transglutaminase 2)
- SYNPO2L (synaptopodin 2 like)
- OPN1SW (opsin 1, short wave sensitive)
- NDRG1 (N-myc downstream regulated 1)
- ABHD1 (abhydrolase domain containing 1)
- SPTBN5 (spectrin beta, non-erythrocytic 5)
- INSL3 (insulin like 3)
- EPHA10 (EPH receptor A10)
- XKRX (XK related X-linked)
- NHLH1 (nescient helix-loop-helix 1)
- COMMD3 (COMM domain containing 3)
- RHCG (Rh family C glycoprotein)
- GPRC6A (G protein-coupled receptor class C group 6 member A)
- TEPSIN (TEPSIN adaptor related protein complex 4 accessory protein)
- SMIM36 (small integral membrane protein 36)
- EGR2 (early growth response 2)
- MROH5 (maestro heat like repeat family member 5 (gene/pseudogene))
- GRIN3A (glutamate ionotropic receptor NMDA type subunit 3A)
- PLCXD2 (phosphatidylinositol specific phospholipase C X domain containing 2)
- PTPRQ (protein tyrosine phosphatase receptor type Q)
- MYH13 (myosin heavy chain 13)
- GCOM1 (GCOM1, MYZAP-POLR2M combined locus)
- PLEKHD1 (pleckstrin homology and coiled-coil domain containing D1)
- ZNF540 (zinc finger protein 540)
- PGLYRP1 (peptidoglycan recognition protein 1)
- DDTL (D-dopachrome tautomerase like)
- SLC67A1 (solute carrier family 67 member 1)
- SAMD14 (sterile alpha motif domain containing 14)
- PIERCE2 (piercer of microtubule wall 2)
- PNMA8A (PNMA family member 8A)
- BEX4 (brain expressed X-linked 4)
- DNAJC8 (DnaJ heat shock protein family (Hsp40) member C8)
- SLC14A1 (solute carrier family 14 member 1 (Kidd blood group))
- H3C1 (H3 clustered histone 1)
- FRMPD3 (FERM and PDZ domain containing 3)
- GLRA1 (glycine receptor alpha 1)
- GRK3 (G protein-coupled receptor kinase 3)
- PRRT3 (proline rich transmembrane protein 3)
- TLK2 (tousled like kinase 2)
- OLFML2B (olfactomedin like 2B)
- ZNF791 (zinc finger protein 791)
- PZP (PZP alpha-2-macroglobulin like)
- SPPL3 (signal peptide peptidase like 3)
- LOXL1 (lysyl oxidase like 1)
- SLC27A4 (solute carrier family 27 member 4)
- SCART1 (scavenger receptor family member expressed on T cells 1)
- TRIM54 (tripartite motif containing 54)
- EME2 (essential meiotic structure-specific endonuclease subunit 2)
- SCARF1 (scavenger receptor class F member 1)
- VWF (von Willebrand factor)
- CCK (cholecystokinin)
- SERPINH1 (serpin family H member 1)
- DNAJC10 (DnaJ heat shock protein family (Hsp40) member C10)
- ADCY10 (adenylate cyclase 10)
- ADNP (activity dependent neuroprotector homeobox)
- INHBA (inhibin subunit beta A)
- STARD5 (StAR related lipid transfer domain containing 5)
- PRPS2 (phosphoribosyl pyrophosphate synthetase 2)
- DNAJC15 (DnaJ heat shock protein family (Hsp40) member C15)
- CHMP5 (charged multivesicular body protein 5)
- PHYHIP (phytanoyl-CoA 2-hydroxylase interacting protein)
- BCL3 (BCL3 transcription coactivator)
- DOK1 (docking protein 1)
- SHISA4 (shisa family member 4)
- AK8 (adenylate kinase 8)
- POU2F1 (POU class 2 homeobox 1)
- ADPRS (ADP-ribosylserine hydrolase)
- DSCAM (DS cell adhesion molecule)
- EXOC6B (exocyst complex component 6B)
- FEZ1 (fasciculation and elongation protein zeta 1)
- IFNAR2 (interferon alpha and beta receptor subunit 2)
- BTG2 (BTG anti-proliferation factor 2)
- NSMCE2 (NSE2 SUMO ligase component of SMC5/6 complex)
- NOLC1 (nucleolar and coiled-body phosphoprotein 1)
- ZMYM1 (zinc finger MYM-type containing 1)
- H2BC21 (H2B clustered histone 21)
- REEP6 (receptor accessory protein 6)
- ZBBX (zinc finger B-box domain containing)
- RTL8A (retrotransposon Gag like 8A)
- HNRNPA1 (heterogeneous nuclear ribonucleoprotein A1)
- ZWILCH (zwilch kinetochore protein)
- PAK1IP1 (PAK1 interacting protein 1)
- GMEB1 (glucocorticoid modulatory element binding protein 1)
- TACC3 (transforming acidic coiled-coil containing protein 3)
- PJA1 (praja ring finger ubiquitin ligase 1)
- TOR1B (torsin family 1 member B)
- PCSK1N (proprotein convertase subtilisin/kexin type 1 inhibitor)
- ZNF821 (zinc finger protein 821)
- GCHFR (GTP cyclohydrolase I feedback regulator)
- DHRS11 (dehydrogenase/reductase 11)
